Organism: Homo sapiens
Source: Harmonizome dataset Tahoe Therapeutics Tahoe 100M Perturbation Atlas
Set type: drug perturbation
Association: gene-drug perturbation associations by differential expression of gene following drug perturbation
Measurement: gene expression by RNA-seq

Increased expression (76):
- NDRG1 (N-myc downstream regulated 1)
- SPAG9 (sperm associated antigen 9)
- FNDC3B (fibronectin type III domain containing 3B)
- FAM13A (family with sequence similarity 13 member A)
- PRKCA (protein kinase C alpha)
- TBL1XR1 (TBL1X/Y related 1)
- NAMPT (nicotinamide phosphoribosyltransferase)
- PLOD2 (procollagen-lysine,2-oxoglutarate 5-dioxygenase 2)
- KLF5 (KLF transcription factor 5)
- UBA6 (ubiquitin like modifier activating enzyme 6)
- HOOK2 (hook microtubule tethering protein 2)
- FHIP1A (FHF complex subunit HOOK interacting protein 1A)
- PACSIN2 (protein kinase C and casein kinase substrate in neurons 2)
- RTN4 (reticulon 4)
- SERPINE1 (serpin family E member 1)
- UBR5 (ubiquitin protein ligase E3 component n-recognin 5)
- ERRFI1 (ERBB receptor feedback inhibitor 1)
- LPP (LIM domain containing preferred translocation partner in lipoma)
- PTPN12 (protein tyrosine phosphatase non-receptor type 12)
- DST (dystonin)
- SEMA3A (semaphorin 3A)
- NFAT5 (nuclear factor of activated T cells 5)
- JARID2 (jumonji and AT-rich interaction domain containing 2)
- YAP1 (Yes1 associated transcriptional regulator)
- DSCAM (DS cell adhesion molecule)
- ANKRD12 (ankyrin repeat domain 12)
- LRP1B (LDL receptor related protein 1B)
- ERBIN (erbb2 interacting protein)
- APP (amyloid beta precursor protein)
- SGIP1 (SH3GL interacting endocytic adaptor 1)
- PRELID2 (PRELI domain containing 2)
- ERO1A (endoplasmic reticulum oxidoreductase 1 alpha)
- EGFR (epidermal growth factor receptor)
- GFPT1 (glutamine--fructose-6-phosphate transaminase 1)
- BHLHE40 (basic helix-loop-helix family member e40)
- PDE10A (phosphodiesterase 10A)
- IFIT2 (interferon induced protein with tetratricopeptide repeats 2)
- KMT2C (lysine methyltransferase 2C)
- PABPC1 (poly(A) binding protein cytoplasmic 1)
- MYOF (myoferlin)
- NABP1 (nucleic acid binding protein 1)
- PDLIM5 (PDZ and LIM domain 5)
- ZFAND3 (zinc finger AN1-type containing 3)
- ZNF292 (zinc finger protein 292)
- BIRC6 (baculoviral IAP repeat containing 6)
- ARID4B (AT-rich interaction domain 4B)
- MAML3 (mastermind like transcriptional coactivator 3)
- ITPR2 (inositol 1,4,5-trisphosphate receptor type 2)
- PTK2 (protein tyrosine kinase 2)
- CNKSR3 (CNKSR family member 3)
- PAN3 (poly(A) specific ribonuclease subunit PAN3)
- NAV2 (neuron navigator 2)
- HSP90AB1 (heat shock protein 90 alpha family class B member 1)
- SND1 (staphylococcal nuclease and tudor domain containing 1)
- PARD3 (par-3 family cell polarity regulator)
- SLC2A3 (solute carrier family 2 member 3)
- FLNB (filamin B)
- FOXP1 (forkhead box P1)
- ARHGAP12 (Rho GTPase activating protein 12)
- SMYD3 (SET and MYND domain containing 3)
- P4HA1 (prolyl 4-hydroxylase subunit alpha 1)
- RB1CC1 (RB1 inducible coiled-coil 1)
- GOLGA4 (golgin A4)
- RBPJ (recombination signal binding protein for immunoglobulin kappa J region)
- WAC (WW domain containing adaptor with coiled-coil)
- PTPRG (protein tyrosine phosphatase receptor type G)
- BTAF1 (B-TFIID TATA-box binding protein associated factor 1)
- TBC1D22A (TBC1 domain family member 22A)
- MMAB (metabolism of cobalamin associated B)
- PUM2 (pumilio RNA binding family member 2)
- KMT2E (lysine methyltransferase 2E (inactive))
- RBM39 (RNA binding motif protein 39)
- OGA (O-GlcNAcase)
- EFNA5 (ephrin A5)
- THOC2 (THO complex subunit 2)
- ITGB1 (integrin subunit beta 1)

Decreased expression (69):
GAPDH, PDE4D, FTL, RPL35A, RPS6, VIM, GBE1, HSP90B1, TANC2, NAP1L1, IGFBP3, RPS12, RPL37A, RPS8, ASPH, FTH1, EEF2, MCL1, PRRC2C, GPC6, TPT1, MBD5, FN1, PTMA, POTEF,
MT2A, JMJD1C, IMMP2L, TMSB10, HERC4, HSP90AA1, AGAP1, VCL, USP34, RPL38, ZSWIM6, LDHA, SLC38A2, MYCBP2, AKAP9, EIF1, LMO7, RPS3, ROBO2, ACTG1, PKM, COL6A3, RPS19, HIVEP2, SBF2,
RUNX1, RIGI, CD55, PTPRM, HSPA5, DNAJC5, TRIO, ANKRD28, TRA2A, SDK1, MAML2, TAS2R14, EXT1, DCBLD2, CAMKMT, ANO6, HNRNPA2B1, RNF213, COL5A2

Gene list: Tadalafil_NCI-H596
Tadalafil perturbation in NCI-H596 cell line (Tahoe Therapeutics)
